# Spdef (DataSet_11_146)

Organism: Mus musculus
Source: KnockTF
Method: differential expression after knockdown or knockout of a transcription factor or cofactor; direction is not given

Most changed genes, in the source's order (500):
Pdzk1, Apoa1, Saa1, Hoxb13, Anpep, Fabp6, 2010106E10Rik, Cyp3a11, Lgals2, Apoa4, Bcl2l15, Fgf15, Mttp, Ms4a10, Slc26a6, Slc2a2, Akr1c21, Abcg5, Ace2, Abcc2, Reg3a, Slc7a9, Ggt1, Vnn1, Cxcl5,
Bst1, Nr0b2, Ctrb1, Cubn, Rdh7, Slc6a20a, Ccl25, Krtap13-20, Stx1b, Slc34a2, Cps1, Soat2, Atp12a, Cst6, Creb3l3, Slc5a4a, Gip, Mbl2, Rfx2, Aspa, Pfn3, Apob, Mogat2, Apoc3, Enpep,
Tac2, Aqp7, Adcy8, Or6e1, Tm4sf5, Leap2, Slc5a4b, Fezf2, Fabp1, Fpr1, Psg18, Saa2, Ttc36, Gata5, Tm4sf4, Gabrr1, Mme, Atp1b4, Tssk6, Rpsa, Hrh4, Zfp28, Dsc3, Cts8, Gabrg2,
Egfl6, Chrm4, Htatip2, Fgf18, Mst1, Lman1l, Gnat1, Grik2, Arg2, Slc4a5, Cabp1, Phkg1, Treh, Adam1b, Lipf, Cdrt4, Mchr1, Mrap, Slc6a1, Serpinb1b, Ftcd, Ikzf2, Suox, Neurod6, Gjb6,
Cyp3a44, Pitx2, Rbp2, Hoxc8, Amn, Sds, Col4a4, Baat, Fbp1, Prl8a6, Sypl2, Alb, F13b, Abcg8, Slc5a11, Slc47a1, Sla2, 4932441J04Rik, Rad9b, Cd180, Msh3, Itgb2l, Trpc7, Krtap13-1, Rnf144b,
Tulp1, Ropn1l, Calm4, Zscan5b, Abhd3, Tbx1, Fn3k, Klrb1c, Fmo4, Shox2, Slc19a3, Dnase2b, Bhlhe23, Fgf8, Cripto, Lect2, Dpp4, Maf, Tm6sf2, Pbsn, Pla2g12b, Angpt1, Ang2, Itgam, Sprr2h,
Esrrg, Depdc7, Htr5a, Msx3, Foxc2, Asgr1, Creb3l4, Slc6a12, Prap1, Rpl3l, Pcdhb14, Irx1, Maml2, Ugt2a3, Cep250, Lingo1, Ca6, Thrsp, Slc15a5, Mixl1, Arg1, Omt2b, Insrr, Pcdhb15, Angptl1,
Cnr2, Prss3, Reep6, Angptl7, Rhbg, Sprr1b, Cd207, Adam21, Or13c7b, Tpbpb, Ltb4r1, Cd70, Slc6a4, Nrl, Mmp1a, Cyp4v3, Mt3, Cga, Lep, Lypd3, Or13j1, Mtag2, Apoc2, Mat1a, Gpr37,
Or13c7d, Akr1b7, Rcvrn, Grid1, Il31ra, 1700001K19Rik, Gldc, Cndp2, Pnlip, Slc30a2, H2-T13, Epx, Igfbp1, Xpnpep2, Mia2, Slc41a2, Krt33b, Mybph, Angptl4, Doc2a, St6galnac1, Gab2, Plekhh2, Cort, Or4e2,
Dab1, Or4e5, Slc7a7, Sstr4, Krt15, Cyb5rl, Cmpk2, St8sia3, Khk, Il17rd, Tlr6, Gpr83, Tbx21, Klk1b26, Htr1d, Stmn4, Scd1, Fam131b, Sox14, 4930544G11Rik, Ace, Morc1, Ccdc70, Myo1f, Zfp771,
Nptx1, Cst9, Drc8, Retn, Slc13a1, Pde6a, Gpha2, Sln, Atxn1, Lag3, Sval1, Gpd1, Adam11, Rnf151, Myh7, Gpr137b, Prl7d1, Oxtr, Apoa5, Tnni3, Cpb1, Grin3b, Klk1b27, Gabrb3, Slc37a2,
Dgat1, Olfr64, Foxb2, Nmbr, Txndc8, Klrc3, Gzmc, Cd209b, Klrb1f, Il24, Ceacam9, Etv4, Nhlh1, Cox6a2, Tlx2, Marco, Atp6v1c2, B4galt2, Acrv1, Cdx4, Il12rb2, Svs6, Hs6st3, Svs4, Hes2,
Nobox, Cts6, Hmgb4, Gprc6a, Htr3b, Kcnk7, Mpp1, Ifnz, Mmp10, Sprr2i, Ppp1r16b, Upk3b, Fndc7, Prl3a1, Hemgn, 1700094J05Rik, Runx3, Slc46a3, Slc5a7, Mlxipl, Nmur1, C8b, Pepd, Htr1f, Tbc1d8b,
Ada, Kcnh3, Eif2s3y, Irx4, Crygd, Slc22a4, Cgref1, Chrnd, Rap1gap, Col10a1, Msh4, Clec2i, Saa3, Stk31, Glra4, Tpd52l1, Adamtsl5, Rara, Hnf4g, Rxrg, Ctse, Proz, Alpk2, Npas1, Slc26a5,
Ly6i, Hhat, Oas1h, Slc26a1, Dscaml1, Susd4, Aldh3a1, Il17b, Prlr, Tecta, Prl7a2, Otc, Prr15, Pcdh8, Jph3, Lrrc2, Prop1, Spata4, Prl5a1, 4930591A17Rik, Tspan5, Slc25a22, Acy1, Cyp2c37, Sec14l2,
Thbs4, Aff2, U90926, Ftmt, Upp1, Ttc39c, Marcksl1, Bmp10, Cep164, Mtmr7, Tnni1, Serpina10, Itih1, Sema5b, Peg10, Fshb, Clca2, Hoxc6, Chrna2, Pkhd1, Zp2, Adh4, Chst7, Mag, Dusp12,
Ephb6, Cox8b, Krtap8-1, Drc2, Naip5, Cplx4, Hsd17b1, Sstr1, Slc6a13, Klhl20, Col2a1, Nrgn, Capn3, B4galt5, Caln1, Cdh8, Dmbx1, Klrc2, Tmprss11d, Dpep3, Trim60, S100a9, C2, P2rx5, Miox,
Sva, Akr1c18, Slc25a15, Rfx1, Pip4k2b, Rhod, Snord116, Slc12a5, Muc1, B130024G19Rik, Cdh23, Sult1e1, Dao, Wnt7a, Nr1i3, Barx2, Evx1, Irs3, Ppard, Nkapl, Cacna1s, Acot3, Pcdhb5, Ang3, Ly6f,
Cyp2e1, Gp1bb, Dnm1, Cabp2, Esr1, Aatk, Ear3, Defb3, Cpz, Cidec, Fgf16, C1qtnf4, Papolb, Olig3, Adarb2, Grin2c, En1, Afp, Itih3, Gpx6, Cabp4, Or13c7, Best2, Gpr50, Homer3,
Slc10a2, Smtnl1, Tbx18, Lce1g, Tlr7, Rsad2, Epha6, Hoxb1, Lipe, Scube1, Loxl4, Aqp3, Bhmt, Sh2d1b1, Spmip5, Homer2, Apba2, Sult2b1, Slc12a3, AF067063, Gng13, Eif2ak3, Glipr1l2, Slc7a8, Prp2
